# Perturb_8211_KD_SLTM_SRP013565

Organism: Homo sapiens
Source: Harmonizome dataset PerturbAtlas Signatures of Differentially Expressed Genes for Gene Perturbations
Set type: gene perturbation
Association: gene-gene perturbation associations by differential expression of gene A following perturbation of gene B
Measurement: gene expression by RNA-seq

KD perturbation targeting SLTM in hepatoblastoma cell HepG2 cell line (Study accession: SRP013565) (PerturbAtlas)

Increased expression (17):
- PCYT1A (phosphate cytidylyltransferase 1A, choline)
- OR2I1 (olfactory receptor family 2 subfamily I member 1 (gene/pseudogene))
- WBP1L (WW domain binding protein 1 like)
- AFF4 (ALF transcription elongation factor 4)
- MRNIP (MRN complex interacting protein)
- B3GALT6 (beta-1,3-galactosyltransferase 6)
- LTB4R2 (leukotriene B4 receptor 2)
- UFSP2 (UFM1 specific peptidase 2)
- SCTR (secretin receptor)
- FKBP1A (FKBP prolyl isomerase 1A)
- MTMR7 (myotubularin related protein 7)
- SNTB1 (syntrophin beta 1)
- SLC4A4 (solute carrier family 4 member 4)
- DBH (dopamine beta-hydroxylase)
- MED1 (mediator complex subunit 1)
- ELF3 (E74 like ETS transcription factor 3)
- HEXIM1 (HEXIM P-TEFb complex subunit 1)

Decreased expression (7):
ENOSF1, TLDC2, SGCE, NR2C2, RNF34, NFATC3, DIS3
